Organism: Homo sapiens
Source: BioGRID ORCS
Library: Human CRISPR Library v.1.1 (CRISPRn, knockout, Cas9)
Format: Pool, negative selection
Genes scored: 17995
Analysis: BAGEL
Hit criterion: Score.1 (Bayes Factor) > 0.0
Study: Behan FM (2019), PMID 30971826

Hits (1289):
UBL5, THOC2, SRSF3, SNRPE, SNRPD3, RSL24D1, RPS4X, RPS3, RPS28, RPS23, RPS21, RPS15, RPS14, RPS12, RPL31, RPL3, RPL18A, RPL15, RGPD6, RBM39, RAN, PSMC2, PSMB3, PSMA6, PRPF19,
PRAMEF6, PHF5A, PHB2, LCE1E, FAM86B1, DYNC1I2, BCL2L2-PABPN1, ATP6V1A, HNRNPK, RPS5, XAB2, DHDDS, RPL13, HNRNPL, RBMX, NOL6, RPL36A, CDC45, H2BC3, PRPF38A, HEATR1, PLK1, EIF1AX, PRELID3B, GTPBP4,
PRELID1, SRSF7, RBX1, CDK4, NXF2, EIF3B, POLR2F, ATP6V0C, AARS1, RPL23, RPL11, PSMB5, PSMC3, RPL37A, RPLP1, PCNA, GINS1, SNU13, RANGAP1, CDC27, RPS7, RPL19, POLR1F, HSPA9, CENPM,
SPC25, MAD2L1, GSPT1, XRCC6, DARS1, PUF60, YARS1, TAF1, SF3B3, EIF3F, CARS1, LSM3, ATP6V0D1, SRP54, RPL36, GTF2E2, NUP133, CSE1L, DDX56, YRDC, PSMB4, SF3B5, COPS6, TERF1, BANF1,
RPL8, POLR2A, LSM7, SNRPF, DTL, EEF1A1, ANAPC10, NAA38, H2AC17, IARS1, SMU1, EIF6, RPL6, DONSON, KIF11, H2BC7, RHEB, RRM1, RPS24, ACTR3, RPS20, ALG2, EFTUD2, H2AC14, PSMD12,
PSMA1, RPL30, RPS19, DDX18, SNRPD1, RPS11, SBDS, KIF23, COPB1, NAA50, QARS1, WRN, SF3A3, CHMP2A, PSMB2, PGAM4, SUPT5H, ERCC3, RPS15A, RPA1, POLR2L, COPB2, RPLP2, COPA, RPAP1,
RPL5, SF3B6, MED14, NSF, CDC20, RPS8, LTO1, PFDN2, RRM2, LSM5, RPL21, AAMP, TUT1, PSMA3, PSMC6, NEDD8, H2BC18, EPRS1, UBA52, RPL12, IGBP1, PPIL2, RPS9, ARIH1, SS18L2,
ALG1L1P, XPR1, RPL27A, COXFA4, EIF3G, PHB1, SRP19, PELO, ORC6, PDPK1, TP53RK, RPL26, EIF2B2, TSR2, RPS16, ATP2A2, ERH, RBBP8, SUPT16H, POLA2, YBX1, GGPS1, H2BC9, PAM16, IK,
SNRPA1, CRNKL1, LSM4, CKAP5, NSA2, RPL22, RPS2, MED31, POP5, DNM2, PHAX, RHOQ, RPL4, VCP, CDC123, COPS8, PCBP1, COPS5, AK6, FERMT2, MAT2A, SNRNP200, LUC7L3, VPS28, IPO13,
RBMXL1, NUDT21, CCT6A, TOP1, CTDP1, LAS1L, CDK1, USP39, CDC5L, DNTTIP2, PSMD2, EIF3A, TOMM22, WEE1, VDAC1, SOD1, SARS1, RBM14, INTS12, MED4, NCAPD2, POLR2B, EXOSC6, H3C13, CFAP298,
ESPL1, RPA3, PSMA7, VMP1, ATP6V1B2, PRPF31, NUS1, POLR1H, RGPD2, DDX47, RPSA, RGPD4, KRTAP9-4, RPS13, SRRT, ELL, EEF2, NARS1, SF3A1, AURKB, TNPO3, TRAPPC8, ACO2, EIF2B4, SEC61G,
CENPK, RPL23A, EIF4A3, NOP16, ZBTB35, RBM25, ABCF1, RRN3, TPX2, TUBB, CDK11A, FAU, SF1, WDR43, DUT, CDC23, RPL13A, PMPCB, PTPN11, INTS9, TUBA1C, SPC24, UTP20, GTF2H2C, ATP6V1H,
TOP2A, TXNL4A, CLNS1A, SCFD1, ACTR2, EIF3I, H2BC4, H2BC13, ACVR2A, WDR33, HNRNPU, RPS6, CPSF2, TARS1, HMGCS1, DDX10, RPL17, RPP38, RPL10A, NUP88, INTS11, OGT, POLR3A, LSM2, RICTOR,
NAT10, EIF1, PLK4, WDR3, RPA2, ANAPC4, TTC27, NDUFAB1, MDN1, UBTF, POLD1, RPS27A, SON, PTMA, CDC73, GINS4, GNL3, ZNHIT2, SEC61A1, SNRNP70, DHX8, PSMA2, RAMAC, TRNT1, MRPS10,
PSMB6, TTC1, ELOB, TARDBP, FAM133B, TUBA1B, POLR3C, ATP5F1A, UTP11, BIRC5, PPIAL4G, ABCE1, PIK3CA, RAD17, POLE2, POLR2D, RPL32, PSMD11, SNRPD2, EIF2S3, U2AF1, CCT8, POLR3B, UFD1, PSMD7,
CDC16, POLR2K, SKP1, FIP1L1, SART3, U2AF2, CHEK1, FARSB, ATP5PB, SDAD1, NCAPG, CCNK, RRS1, POLR2C, IMP3, UBE2I, RPF2, PAFAH1B1, ATP6V1D, RBM17, EIF5A, CENPW, CTCF, MZT1, PRPF3,
KIN, SEH1L, CCT5, NOP58, NMT1, PRMT1, PLRG1, NPLOC4, DBR1, POLR2H, EIF5, GRPEL1, MOB4, SPANXC, MFAP1, PWP2, PSMG4, BYSL, DHFR2, STX18, PSMD6, TSLIG1, INTS2, PCBP2, C18orf32,
SKIC8, NRDE2, RPL27, NUTF2, RSL1D1, RIOK2, SRSF2, THOC3, FDX2, INTS8, EIF3J, DTYMK, LARS1, CLTC, PKMYT1, BCLAF1, SCAP, MTBP, SAP30BP, DDX27, ZNG1A, SRSF1, GOLGA8M, EIF3D, CRCP,
RPL14, SDE2, HSPA8, VPS25, MPHOSPH10, ABCB7, AHCTF1, RRP1, NIP7, INTS7, BCL2L1, DAD1, TXN, NAPA, RPAIN, CPSF3, TICRR, POLD3, IPPK, HYPK, PSMD14, SART1, RCC1, ETF1, NPM1,
MCM2, RIOK1, ARMC7, SPOUT1, CRKL, ITGB1, LSG1, ZNF407, CDC6, PPP4C, ATP6AP1, RAB7A, SACM1L, UTP15, POLR3F, RBM22, CDC42, LYRM4, KPNB1, FCGR1BP, POLR1B, CDK7, CYP3A43, NFS1, PTBP1,
GPN1, H2AC4, SFPQ, SBNO1, DEXI, RABGGTB, FSAF1, SUDS3, ATP6V1C1, ARPC3, H2BC15, WDR25, HNRNPC, NOP56, FTSJ3, TUBGCP4, ISCU, POLR2I, RPL7L1, PRPF38B, ABT1, KAT8, EIF2B3, CAPZB, MED30,
RRP9, NAA25, MT1E, ALYREF, NDUFAF1, ZPR1, USP17L5, RAD51C, CINP, SF3A2, TAF1B, ELP4, PISD, YWHAE, SMC4, SUPT6H, SPDL1, POLR3K, PIGY, CTR9, PSMA5, ANKLE2, MED11, CUL3, RBBP4,
PSMD3, RUVBL2, NKAP, PRPF8, IDH3A, EXOSC3, SNRNP25, MAGOH, RPL35, DDOST, PSMC5, NUP98, AKAP3, AFG3L2, WDR70, UBB, ATR, MCM7, CSTF3, NAA20, TRMT112, NDC80, DHX37, ALG1, CNOT3,
PPWD1, MFN2, TXNL4B, INTS6, SLU7, PPP1R8, SF3B2, SIN3A, SAMM50, COPS2, HTATSF1, GARS1, EIF2S1, PMPCA, SAP18, DKC1, GTF2F2, DHX15, OPA1, TUBGCP2, SUB1, SPCS3, CDC26, DDX3X, IPO11,
SNF8, ATP5F1B, H3C14, HUS1, HMGCR, PRMT5, NUDT4, UPF2, RRP12, FKBP1A, PA2G4, GMPPB, FNTA, SETD1A, PSMB7, NUP214, RNF113A, RFC1, SRSF11, RPS10, COPE, EIF2B5, HARS1, ACTR6, PLAC9,
POLR2E, METTL16, ARPC4, ANAPC1, ANKHD1, THOC7, ELOC, H2BC12, RCL1, NCBP2, PAK1IP1, ATP5MG, POP4, ZNF99, SNRPB, WDR12, PNN, KCMF1, YAE1, BRF1, RNMT, NSL1, VTI1B, TOMM40, SNRPG,
PDE6H, TRIM37, RFK, NUP93, EEF1B2, RNGTT, PES1, HCFC1, ELOF1, PTK2, ATL2, GRB2, CHMP6, TANGO6, MED6, PTPA, GINS2, KARS1, CC2D2B, XPOT, ERVW-1, DYNLRB1, EXOSC2, BAK1, MED28,
MAP1LC3B, BCAP31, ARGLU1, SMG1, TPT1, TTF1, H2AJ, TRAPPC2, SPCS2, SRP68, TBC1D3F, CYCS, CDC7, C19orf53, DSCR4, ARCN1, NCBP1, KPNA4, DDB1, CCND1, CENPE, DHX36, GNL3L, MRPS21, SNW1,
EIF2S2, DDX46, RNPS1, PSMA4, MCM6, DDX39B, SLC25A5, ARL5B, PSMC1, PDCD7, ACTR10, PRPF6, PRDX2, AQR, VPS50, SDHD, RBM8A, ASIC1, TIMM23, ACTL6A, HSPA5, GTF2B, TOP3A, MAK16, RPL38,
ZWINT, ACTR1A, AKIRIN2, CACTIN, EIF3C, PSMB1, KRTAP5-10, INCENP, NOM1, MICOS10, KLF5, POP1, CENPC, NIFK, POLD2, LIAS, NPIPA5, EIF4G2, DCTN4, TMEM183A, GPN2, UTP4, ELP6, NUP160, BUB3,
SAE1, CLSPN, LCE1F, DPP4, PPIL1, RPL7, PRIM1, RBBP6, CDT1, NACA, EXOC1, NOL11, EFL1, CLP1, MRPL45, TRIM49D1, KIDINS220, BCL2L12, U2SURP, ATP8A2, CCDC59, HAUS1, UBE2M, ATP6V1G1, NUFIP1,
ARHGAP24, ZRSR2, WDR5, OTOP1, PSMD4, PPP1R11, NEDD1, WARS1, TMA16, EIF3M, RTF2, MTREX, ETFRF1, NDUFB10, TRAPPC3, COX7C, RPS19BP1, PIP5K1A, KANSL2, 729574, LCE3D, WDR75, CENPN, C6orf62, GSTA5,
RLIM, ITGAV, NOL7, DYNC1H1, COX20, SCD, ZNF335, NOL8, SNAPC1, SKA3, DHX16, LIN52, GOLGA6A, DHX9, MLST8, NUP85, PDCD11, PRPF40A, TUBG1, PYROXD1, CEP350, SRRM1, MEPCE, CDK9, GOSR2,
EGR2, PMF1-BGLAP, ZNF320, CWC22, EXOSC9, UQCR10, DNAJA3, UBA1, SNRNP35, RNF20, ALG11, ZNF492, LRRK2, HMGA1, GLUD2, DPY30, COPZ1, USPL1, NVL, PABPC1, MAP1A, POLR1A, AMY1B, PSMD1, TRAPPC11,
UQCRFS1, PKM, CAB39, RAVER2, RPL35A, ISG20L2, GUK1, SPRTN, TOPBP1, ORC1, CDC37, GGTLC2, RFC3, EXOSC8, MIS12, RACK1, TSG101, MASTL, ST3GAL1, UBE2D3, BDP1, BUD23, INTS1, MARS1, HAUS7,
NUP155, FARSA, LCE2A, NDUFAF2, DNAJC17, CENPA, CMTM6, PREB, FAM50A, CTNNBL1, EPCAM, DMAP1, BNIP1, ANKRD34B, PRADC1, GPR161, RMP24, SENP6, THOC5, SLBP, ALG14, SRPRA, VPS13D, UPF1, RBMX2,
MMGT1, GTF2E1, ORC4, NUP35, VHL, RPL18, DCTN5, PRP4K, PFKFB4, MCM3AP, ATP6V1E1, HAUS6, TONSL, RTTN, AVIL, INTS4, HNRNPA1, SMG6, TLK2, NBPF4, GEMIN7, SMARCE1, PPP1R2, CHAF1A, SF3B4,
PYURF, RAD21, EXOSC1, LDHA, SSU72, CRIPTO, GBF1, ESS2, ZCCHC9, WBP11, NFYC, CCDC51, RFC5, MED27, RPL28, RPL22L1, TEKT4, KRTAP21-1, KANSL3, NR1I3, CEND1, RAD1, NUDC, ARL2, FAN1,
CKS2, ANGPTL3, RXYLT1, DHFR, EWSR1, VARS1, KRTAP10-4, GPS1, ERCC2, ATP6V0B, NOP2, ANAPC5, PCP4, BUD31, TBL3, YWHAZ, NRF1, THAP1, SNX6, C1D, MMP8, YKT6, PNPT1, NDUFB7, DENR,
AATF, IMMT, BRF2, SRP9, HORMAD2, PSMC4, ANKRD49, SANBR, RPLP0, METTL15, SMG7, NUFIP2, SMC1A, MRPL34, UBE2N, ZBED11, CHAF1B, RPF1, KCNC1, MVK, PAQR8, GMPS, RAD51, PPP1CA, RTF1,
RRP7A, DDX51, ARL5A, CIAO3, MCM5, NUP205, SNAPC4, DDX24, TIPIN, PDRG1, PNO1, PARL, CD3D, KRTAP5-6, LMAN2L, UBA2, ANLN, DDX49, CCDC107, SNUPN, NOC4L, PRPF4, DDX54, SLC25A33, SDHC,
POLR1C, KRTAP4-11, ARID3B, MCM4, C17orf58, NAA10, RPAP2, NDUFA5, ABLIM3, CCT4, PCF11, MRPL43, PKN2, TAF10, TAF2, PFDN6, TUBGCP5, EEF2KMT, FAM32A, KRTAP4-8, ZMAT5, BMF, MTOR, CNTN1, SMARCD1,
NCAPH, WDR55, LAGE3, RTRAF, RABL2A, IFITM3, LIMS1, FXYD6, KNL1, DSN1, HIGD2A, MIX23, YY1, PLEKHG4, ELP2, CSTA, FAF2, UXT, TBCD, H2BC8, CTAGE9, TIGD4, MED20, SPDYE1, NOLC1,
SLC25A3, MRPS14, PPP1R15B, HOXD13, QRSL1, DNAJA1, SLC35D2, AMTN, PDE4DIP, NDUFA6, TYRO3, DUXA, SNRNP27, NUP43, PTK7, COPG1, CDCA5, CEP295, TPRKB, PRPF39, G6PC2, SMIM3, AP1S2, POTED, SFT2D2,
GTF2H2, H2BC11, PABPN1, SPANXA2, GNG10, CCDC50, ANAPC2, ANAPC11, EXOSC4, LETM1, TAF6, SSX4, UBA6, DIMT1, MYH9, NLE1, RAE1, ZNF44, ANTXR1, CENPS, THRAP3, BOP1, SRFBP1, TIMM44, NOL10,
AKR1B15, AKAP5, KYNU, POLR3E, AP2S1, MYL12A, PPIA, PPP1CB, ISY1, ATP5MGL, YPEL5, PCID2, ARPC2, ZNF593, TFIP11, NFIA, CCT3, ZNF658, MECOM, ARFGEF1, METTL17, GTF2H1, HINFP, H2AZ1, TRAPPC1,
ARF6, LGSN, LRRC39, OTUD6B, TAGLN2, XAGE3, SEC13, MTFMT, XRCC5, POLR2M, H2BC17, GNL2, WFDC11, MCM10, DDX41, CMPK1, ARHGAP35, CCAR1, AGAP6, GCOM1, PRAMEF5, DEFB114, ARL4A, P2RY10, MRPL28,
BRWD1, WDR82, SMNDC1, BTF3, H2AC6, BIRC2, PCDHA8, EIF1AY, ENY2, NOP9, ABCC12, LYPLA1, WDR18, TINF2, METTL5, BMS1, WDR74, CCDC90B, ARL3, FAAP24, PINX1, POLE3, C12orf57, METTL6, GTF2IRD2B,
RUVBL1, MIMS1, RPE, RFC2, MYB, BLOC1S6, ELP1, USP12, AGK, CCT7, ZNF559, RHOA, KMT2D, CENPL, ZMAT2, ITCH, KBTBD3, COPS4, AFG2A, ANKRD11, EIF2B1, MRPS18C, NGDN, MRPL10, RASA4,
H2AC12, TIMM10, ATP5PD, ZNF429, UPK3BL1, SMC6, RPAP3, GPN3, MED9, PIGW, UTP25, NSUN4, GAK, KATNB1, CCDC80, SMG5, ADH5, VPS18, HAUS5, SEM1, BAZ2B, GNAT3, ZNF207, SNTA1, ANP32A,
NUF2, OARD1, MRPS22, MPHOSPH8, WNT1, DPH3, NCAPG2, SSRP1, PPCS, CSNK1A1, AHCY, WDR36, PLA2R1, TRAPPC5, LTV1, RMP64, ADSL, SF3B1, CHMP3, ARMCX6, NFKBIE, ACADSB, CXXC1, GPX4, GYG1,
CCNYL1, CEP290, RRP15, DEFA4, RPP40, PGAM1, PSMD13, NOTCH2NLA, PFDN1, KCTD6, PPT2, GOSR1, FNDC7, CEP162

Screen: Cell-essential genes in IGROV-1
Genes with a Scaled Bayesian Factor (BF) greater than 0 were identified as fitness genes (hits) for this cell line in this CRISPR screen. The modified BAGEL analysis computed gene-level BFs by the sgRNAs by averaging them instead of summing them. A 5% FDR threshold was used.
Cells: IGROV-1 (Ovarian Cancer Cell Line)
Setup: Timecourse, 14 Days
Phenotype: cell proliferation
